Organism: Homo sapiens
Source: Harmonizome dataset LINCS L1000 CMAP CRISPR Knockout Consensus Signatures
Set type: gene perturbation
Association: gene-gene associations by differential expression of gene A following perturbation of gene B
Measurement: gene expression by L1000 assay

Increased expression (249):
STK10, GNAS, KRT5, CSTA, NUSAP1, SELENOP, UCP2, DEFB1, TUBB2A, PPBP, GPM6B, SLC15A2, SELL, HAL, KRT13, RPS4Y1, ADAM28, S100A2, MSX1, KCNJ16, FABP7, NEBL, PRAME, PDZK1, CRABP2,
RUNX3, S100A7, AQP3, CCR7, MAGEA3, G3BP1, DHDDS, KRT6A, CD40, TRPS1, RNASE2, MAGEA4, SLC2A5, GAD1, MAGEA12, INHBB, LY6D, MYL1, DHRS2, DDX11, SEC14L1, PUF60, ATOX1, CFD, SCGB2A2,
SLC12A1, EIF1AY, MAGEA1, H2AC6, HCRT, GATM, SERPINB3, PMP2, ANO1, IL1RN, BLNK, PTPRZ1, SIRT3, CSPG5, SORD, KDM5D, FGFR3, TUBB2B, PLP1, LTF, IFI27, CST1, MMP10, COL18A1, CDC7,
ALDH5A1, ZNF467, COL4A5, TSPAN5, PLEK, SDC3, DKK1, CRYBG1, FCGBP, EMX2, CPA3, KRT14, TNNT1, CA2, EEF1A2, KRT1, S100B, IFIT1, ADORA2B, DKK4, ADGRE1, ATP6V1A, GFAP, CDC42SE1, HBD,
RREB1, SGPL1, ALDH3B2, TDO2, LARP1, MAL, SPRR3, LGALS13, HEY1, MCTP1, ZNF185, ELOVL2, ARNT2, CLCA2, SERPINA3, AQP9, SERPINB4, GARS1, TMBIM6, TAL1, SORL1, TRIM58, ARG2, PITX1, TYRP1,
NPTX2, CA12, MEOX2, PDCD4, DDX3Y, GPC5, MATN2, LCP1, PLTP, SPRR1B, SMARCA1, PCCA, ALAS2, C10orf88, RGCC, LGALS1, SUSD4, GLRX5, HS3ST1, TFR2, LINC00623, IFI6, CHD1L, MICB, GRB7,
CXCL14, ISG15, OGFRL1, HOXB7, ITPKB, RHOF, BBOX1, HACD3, S100A8, HBB, SCGB2A1, USP3, FAM169A, SSX2IP, RFC5, FOXG1, MAGEA11, HEATR1, OLFM1, GPR87, CS, PRKCA, GPR37, EDN3, NPL,
MXI1, RCAN1, HSDL2, FKBP11, SH3BGR, CD81, PF4, EFCAB11, ETNPPL, TFDP1, RAP1B, CLU, PRKAR2B, CELSR1, CLDN10, COG2, SSR3, LAPTM5, TMEM255A, CLNS1A, ALDH6A1, ARL6IP1, RXYLT1, GPATCH8, NFE2,
SLC6A1, THEMIS2, SLC47A1, BLVRB, MT1HL1, IGFBP4, DNAJC6, SLC7A11, MFAP3L, MT1X, RHCG, CDH10, PHIP, DSC2, RND2, ZNF354A, MSMO1, ZMYM2, CD302, SLC22A4, CPD, HOXB2, USP9Y, ACSBG1, GGH,
RELB, ASCL1, ERAP1, PRR13, NSDHL, MAP9, IGF2BP3, SERPINF2, TNFRSF10B, GRIA1, MAMLD1, SPOCK2, APOC2, TAPBP, IRAK3, SYCP2, ETNK1, MTA1, AIF1, TNC, CARD8, CNOT4, ATP5F1B, EGFL6

Decreased expression (249):
PCNA, AKR1C3, COMP, SFRP4, AKR1C2, TOX3, AKR1C1, PTGIS, GLS, CEL, MFAP5, AGR2, C1S, SPINK1, TM4SF1, CEACAM6, C3, CFB, ATP9A, MYH11, FBLN1, CHN2, NUPR1, COL14A1, MGP,
TSPAN8, COX7A1, ALDH1A1, FIS1, RARRES1, SLC4A4, GPX2, PLAAT3, JUP, PLBD1, ADAMTS1, SMAD7, SFRP1, QSOX1, TMEM230, ACP5, DCN, EPCAM, THBS2, OLFM4, BTBD3, NPY, CMAHP, GATA6, PTPRD,
VEGFC, LIMCH1, DNAJB6, LGALS4, PDLIM3, TMEM243, LPAR6, PLPP1, MFGE8, DDR2, CCP110, GALNT12, TPPP3, ZNF91, COL6A3, LUM, IKBKE, AGTR1, AK1, SOX9, PLA2G2A, MET, FBN1, SNRPB, SORBS2,
CACNA2D2, IDH3B, NBL1, BHLHE41, CNN1, IGFBP6, LGALS3BP, UGP2, FBXO21, SLC12A2, TPSAB1, PDGFRA, IGF1, LCN2, LDOC1, GNG11, DMBT1, AMOTL2, SLC44A4, NEAT1, LGR5, ISLR, MN1, DSTN, PPP1R3C,
DUSP1, CRYAB, CDH17, AKAP12, ITGBL1, PRSS3, RGS4, RBPMS, UGDH, KANK1, GJA1, OGN, PDGFRL, CLIC5, AMIGO2, DNAJA3, SNX5, ATP8A1, NR4A1, PFDN4, LTBP2, MAB21L2, CD320, HEG1, ZDHHC11,
NMRK1, PLOD2, RNASE1, NELL1, ITPR3, RHOBTB1, LSM5, ACTG2, TMPRSS2, GNA11, ANXA4, STK39, TAGLN, RIN2, CCNB1, PLS3, IFI30, NCK1, OSBPL10, SKIC8, PLAT, TMC5, MALL, GSAP, DIXDC1,
STX3, SMYD2, VIL1, UTRN, NOP56, SULF1, GULP1, ALDH1A3, C1R, TSPAN7, ACAA2, SOD2, RGS16, FRZB, MAOA, ADIRF, CALD1, PLCB4, CITED2, PRKCZ, RRBP1, DYNLL1, REG1A, ACLY, PLAAT4,
CPB1, MKKS, TGM2, SLIT2, FZD7, FABP4, CRABP1, ZMIZ1, NSFL1C, DES, GAS1, AKR1B10, ADCY9, MMP14, P2RX5, S100P, DNTT, ENG, HSPB7, CFTR, KRT18, AOC1, FOLR1, FXYD3, IL32,
KRT20, XYLT1, FGFR4, UBB, RBM3, CYP1B1, TASP1, AP1M2, MAP4K4, POLR2D, PRELP, ELN, PRDX4, KLF5, ENPP1, ITPA, CD34, ESRP1, DMTF1, SERPINE2, CHAC1, SNCA, HIRA, PDGFRB, AKR1B1,
SEMA3C, ACTC1, ST18, LY96, TMSB15A, ELF5, GSTP1, ARHGEF5, TSPAN6, RPS6KA3, ADH1B, CCN5, COL16A1, LARP6, CARHSP1, TRIB3, ABCA8, MLXIP, GPI, ZEB2, OTULINL, CILP, MPRIP, FBLN5

Gene list: FPR3
formyl peptide receptor 3.  (NCBI Entrez Gene Database, 2359)
Link: https://ncbi.nlm.nih.gov/gene/2359
